LJP006 BT20 24H-KIN001-043-1.11
Homo sapiens, Enrichr library LINCS L1000 Chem Pert

Set type: genes differentially expressed after treatment with a drug or compound
Resource: https://clue.io/

Up-regulated or higher (80):
HSPD1, LYZ, IER3, ALDH3A1, TSPAN7, AKR1B10, PPIF, GCLC, FOSL1, NMU, FAH, PPP3CA, PENK, FKBP4, EDNRB, GRB14, SATB2, ADORA2B, ENO2, HSD11B1, CST1, DACH1, ELOVL6, SAMM50, COL14A1,
HSPH1, THBD, HGF, GDF15, AREG, MRPS2, FASN, NOP56, PTGS2, HSPA12A, NR4A2, GNAI1, NME1, MLPH, TOX3, IGF1, TBX3, AKR1C3, FRZB, DUSP5, SEPTIN4, C2CD2, ARL4C, TTC3, CCR2,
SLC6A8, EGR3, YWHAB, COBLL1, CES1, GSTT1, CD36, TFF3, HK2, SORD, STEAP1, DDIT4, KIF3B, IL1R2, ADH1B, AKR1C1, PCOLCE2, GPI, ASPH, SLC7A11, ABCA8, PGM1, SNAI2, ODC1, HBEGF,
RAP1GAP, FMO3, CYCS, BNIP3, PID1

Down-regulated or lower (90):
- KLHDC2 (kelch domain containing 2)
- PTTG1IP (PTTG1 interacting protein)
- HOXA10 (homeobox A10)
- DAPK1 (death associated protein kinase 1)
- ID3 (inhibitor of DNA binding 3)
- STMN1 (stathmin 1)
- NNMT (nicotinamide N-methyltransferase)
- PDCD4 (programmed cell death 4)
- RIGI (RNA sensor RIG-I)
- LCN2 (lipocalin 2)
- VCL (vinculin)
- KIF20A (kinesin family member 20A)
- OAS1 (2'-5'-oligoadenylate synthetase 1)
- FSTL1 (follistatin like 1)
- CTBP2 (C-terminal binding protein 2)
- GPX3 (glutathione peroxidase 3)
- TRIP6 (thyroid hormone receptor interactor 6)
- RAB31 (RAB31, member RAS oncogene family)
- LYPD1 (LY6/PLAUR domain containing 1)
- SERPINA3 (serpin family A member 3)
- PROM1 (prominin 1)
- IGFBP3 (insulin like growth factor binding protein 3)
- STOM (stomatin)
- CCNG2 (cyclin G2)
- RAMP1 (receptor activity modifying protein 1)
- PRSS23 (serine protease 23)
- YPEL5 (yippee like 5)
- HOPX (HOP homeobox)
- CSRP2 (cysteine and glycine rich protein 2)
- IGFBP7 (insulin like growth factor binding protein 7)
- SELENOW (selenoprotein W)
- SH3TC1 (SH3 domain and tetratricopeptide repeats 1)
- ATP1B1 (ATPase Na+/K+ transporting subunit beta 1)
- IFITM1 (interferon induced transmembrane protein 1)
- LIMA1 (LIM domain and actin binding 1)
- GNG12 (G protein subunit gamma 12)
- RTN2 (reticulon 2)
- NREP (neuronal regeneration related protein)
- SGCB (sarcoglycan beta)
- FXYD3 (FXYD domain containing ion transport regulator 3)
- CAMK2N1 (calcium/calmodulin dependent protein kinase II inhibitor 1)
- ANXA3 (annexin A3)
- IGF1R (insulin like growth factor 1 receptor)
- ITPKB (inositol-trisphosphate 3-kinase B)
- CDK19 (cyclin dependent kinase 19)
- VGLL1 (vestigial like family member 1)
- PPP1R12A (protein phosphatase 1 regulatory subunit 12A)
- SOX4 (SRY-box transcription factor 4)
- TAGLN (transgelin)
- TSPAN13 (tetraspanin 13)
- CDC42 (cell division cycle 42)
- CX3CL1 (C-X3-C motif chemokine ligand 1)
- TNFSF4 (TNF superfamily member 4)
- DAB2 (DAB adaptor protein 2)
- IGF2BP3 (insulin like growth factor 2 mRNA binding protein 3)
- LOXL2 (lysyl oxidase like 2)
- KRT23 (keratin 23)
- KCNJ16 (potassium inwardly rectifying channel subfamily J member 16)
- MGLL (monoglyceride lipase)
- PRKAR2B (protein kinase cAMP-dependent type II regulatory subunit beta)
- GABRP (gamma-aminobutyric acid type A receptor subunit pi)
- MARCKS (myristoylated alanine rich protein kinase C substrate)
- VTCN1 (V-set domain containing T cell activation inhibitor 1)
- STK38 (serine/threonine kinase 38)
- CD81 (CD81 molecule)
- TNFSF10 (TNF superfamily member 10)
- CSRP1 (cysteine and glycine rich protein 1)
- LY75 (lymphocyte antigen 75)
- TUBA1A (tubulin alpha 1a)
- BTG1 (BTG anti-proliferation factor 1)
- EFEMP1 (EGF-like fibulin extracellular matrix protein 1)
- WDTC1 (WD and tetratricopeptide repeats 1)
- PBXIP1 (PBX homeobox interacting protein 1)
- LBH (LBH regulator of Wnt signaling pathway)
- GAS1 (growth arrest specific 1)
- DENND2B (DENN domain containing 2B)
- CD59 (CD59 molecule (CD59 blood group))
- PXDN (peroxidasin)
- MBNL2 (muscleblind like splicing regulator 2)
- SELENOP (selenoprotein P)
- CAV1 (caveolin 1)
- HACD3 (3-hydroxyacyl-CoA dehydratase 3)
- CCN2 (cellular communication network factor 2)
- COL5A2 (collagen type V alpha 2 chain)
- TMT1A (thiol methyltransferase 1A)
- FERMT2 (FERM domain containing kindlin 2)
- TXNIP (thioredoxin interacting protein)
- EFNA1 (ephrin A1)
- TPM1 (tropomyosin 1)
- FN1 (fibronectin 1)
